CPC012 MCF7 6H-wortmannin-10.0
Homo sapiens, Enrichr library LINCS L1000 Chem Pert

Set type: genes differentially expressed after treatment with a drug or compound
Resource: https://clue.io/

Up-regulated or higher (17):
- ADH5 (alcohol dehydrogenase 5 (class III), chi polypeptide)
- AMZ2 (archaelysin family metallopeptidase 2)
- CAPN10 (calpain 10)
- COPZ1 (coat protein complex I subunit zeta 1)
- CPNE6 (copine 6)
- DDX52 (DExD-box helicase 52)
- DHRS12 (dehydrogenase/reductase 12)
- GTF2E2 (general transcription factor IIE subunit 2)
- GTF2H3 (general transcription factor IIH subunit 3)
- GUF1 (GTP binding elongation factor GUF1)
- ITPR1 (inositol 1,4,5-trisphosphate receptor type 1)
- NET1 (neuroepithelial cell transforming 1)
- PLP2 (proteolipid protein 2)
- PRR5 (proline rich 5)
- PSMA7 (proteasome 20S subunit alpha 7)
- SNHG20 (small nucleolar RNA host gene 20)
- SORBS3 (sorbin and SH3 domain containing 3)

Down-regulated or lower (17):
ACRV1, MELK, BAX, ZNF148, BSPRY, ZNHIT3, ZNF783, ZNHIT6, AQP1, HSPH1, ZNHIT2, GFRA2, IKBKE, ZNF586, ZNF79, GABRQ, RAI14
